Gene list: Ciprofloxacin-450 mg/kg in Corn Oil-Rat-Liver-0.25d
Species: Rattus norvegicus
Database: Enrichr library DrugMatrix
Set type: genes differentially expressed in rat or human cells and tissues after a compound
Resource: https://ntp.niehs.nih.gov/drugmatrix/

Up-regulated or higher (309):
A2m, Acaa2, Acsl4, Acsm2, Adtrp, Auh, Ahcy, Aif1, Alad, Aldh6a1, Amfr, Ammecr1l, Ang, Ankrd13c, Apcs, Apoa2, Apoa5, Apoc1, Apoe, Atp1b1, Atp5f1a, Atp5mc2, Atp5mf, Atp6ap2, Baat,
Babam2, Bri3, Btf3, Bud31, Bzw1, C1qa, C1qbp, C1qc, C2, C5l1, C9, Ca3, Ca5a, Ccl6, Ccs, Cd302, Cd63, Cd74, Cdc50a, Cdh1, Cdk11bl1, Cdo1, Cdv3l1, Cela1, Cfap20,
Chmp5, Cideb, Cisd1, Cmbl, Cops9, Cox7a2l, Cox7b, Cstb, Ctdsp1, Cuta, Cyp1a2, Cyp2c6, Cyp2e1, Cyp3a18, Cyp51, Cyp7a1, Depp1, Dgat2, Uox, Dram2, Dync1i2, Dynll1, Eci3, Eef1b2, Ehhadh,
Eif2s1, Eif2s2, Eif5, Emc2, Entrep1, Erlin1, Fads2, Fam91a1, Fam98a, Farsb, Fasn, Fbxo9, Fcgrt, Fcna, Fem1b, Fkbp11, Fmo1, Ftcd, Fuca1, Galnt2, Gc, Gch1, Gchfr, Gck, Glul,
Glyatl2, Gnmt, Grpel1, Gspt1, Guk1, Gusb, Gys2, Hacl1, Hexa, Hmgn1, Hp, Hprt1, Hsbp1, HSD3B, Hspe1, Idi1, Il6r, Immt, Inmt, Itih3, Itih4, Itm2c, Itpa, Jagn1, Jtb,
Kat2b, Kdelr1, Kdelr2, Khk, Klf15, Lamtor2, Larp4b, Ldhal1, Lgals8, Lman1, LOC100910973, LOC366772, LOC679725, Ltap1, Lyplal1, Macrod1, Man1a1, Marchf6, Mat2b, Mdh2, Mfsd2a, Mgst1, Mpc1, Mpnd, Mpst,
Mrfap1, Mrpl27, Mrpl32, Mrpl41, Mrpl43, Mrpl53, Mrpl9, Mrps30, Mrps35, Mrps7, Mrps9, Msrb1, Mtarc2, Mtch2, Mterf4, Mtr, Ncln, Ndufa3, Ndufb11, Ndufb7, Ndufb8, Ndufs2, Ndufs7, Nit2, Nme2,
Nme3, Nubp1, Nupr1, Orm1, Osbpl9, Pacc1, Park7, Pcbp1, Pdcd6, Pex5, Pfdn1, Pfkfb1, Pgam1, Pgcka1, Phb2, Pigr, Plbd2, Plin3, Pnpla2, Pon1, Pop5, Ppa1, Ppcs, Ppp1r3c, Prelid1,
Prodh2, Psma2, Psma4, Psma6, Psmb10, Psmb7, Psmd2, Psmd4, Psmd6, Psme1, Psmg1, Pxmp4, Ran, Rarres2, Rbbp7, Rbks, Rbp1, Reep6, Retreg1, RGD1561181, RGD1563521, RGD1564906, RGD1565157, Rida, Rnase4,
Rnf128, Rnf130, Rnf139, Rnls, Rpl10, Rpl12, Rpl23, Rpl32, Rpl39, Rpl6, Rps10, Rps11, Rps15, Rps19, Rps20, Rps3a, Rps6, Rps8, RT1-Da, Rtl8a, Sar1b, Sc5d, Scp2, Sdf2l1, Selenof,
Selenoh, Selenop, Sephs2, Serbp1, Serpina10, Serpina7, Shb, Slc22a1, Slc40a1, Slco2b1, Snrpel1, Snw1, Sod1, Sorbs1, Sparc, Spcs3, St3gal6, Stard10, Stmp1, Stt3b, Sub1, Sult1a1, Sult1e1, Taldo1, Tars1,
Tbca, Timm10, Timm13, Timm8a1, Tmed9, Tmem126a, Tmem14c, Tmem208, Tmem223, Tmem256, Trak1, Trap1, Trappc1, Tsku, Txn1, Txndc15, Tyrobp, Uba2, Ubl3, Ugdh, Upb1, Uqcrh, Urah, Use1, Vdac3,
Vkorc1, Vps29, Washc3, Wdr11, Wdr83os, Xpo7, Xylb, Zfand6, Zfp354a

Down-regulated or lower (291):
Cpq, C4bpb, Swi5, Slc37a4, Dnase1l3, Acsl1, Kcna2, Fbp1, Dnajc15, Slc7a9, Hnrnpk, Gstm1, Gsta3, Ces1c, G6pc1, Mgat4b, Dnpep, Hadh, Akr1c14, Csrp1, Ghdc, Npm1, Dao, Foxa3, Cdc42, Katnbl1,
Csde1, Gdf15, Adra2b, Acox2, Glod5, Tnf, Slc7a7, Gsr, Mif, Canx, Arf5, Psma5, Abtb2, Lamp2, Slc27a2, LOC685548, LOC100125365, Slc38a3, Cyp2f4, Slc25a25, Enpep, Sumo3, Anp32a, Cyp4f6, Abcc2,
Dhtkd1, Hal, Sult2a1, Fgb, Dcxr, Hpn, Ndufa5, Srd5a1, Pld2, Acly, Ugt2b15, Prpsap2, Tat, Fabp7, Spon2, Mrps12, Pxmp2, C4bpa, Nt5e, Sdc2, Acadm, Osgin1, Tst, Alb, Manf,
Plpp3, Ephx1, Faap24, Slco1a1, Cxxc5, Col18a1, Rbm25l1, Hsd17b6, Olig1, Pdia5, Fah, Fzd5, Haao, Tpt1, Dstn, Insig2, Rrp7a, Ctsc, Tmbim6, Slc22a7, Tmed2, Pkd2, Tcp1, Cp, Ppp4r3a,
Pgrmc1, Cpb2, Mgat3, Lcat, Smad5, LOC120101643, Psma1, Adra1b, Dapk1, Grhpr, Perp, Unc5a, Dusp2, Map2k5, Ebpl, Inhbe, Serpind1, Ugp2, Cyp2c22, Suclg1, Fkbp1a, Hspa8, Apoa1, Pecr, Hibadh,
Gstt3, Scarb1, Mrps5, Tnfsf12, Myd88, Oaf, Ppm1f, Ldha, Hspb3, Fabp1, Nrep, Pemt, Kynu, Pdia4, Serp1, Comt, Ssr3, Cxcl12, Hand1, Asic3, Capn15, Pgap6, Acadvl, Pdia3, Sars1,
Slc25a20, Bsg, Serpina3c, Plg, Cpn1, Tpsb2, Ak3, Bkgd, Cebpa, Abhd14b, Mrpl28, C3, Gldc, Trnt1, Atp5f1c, Plekhb1, Tubb4b, Atp5pb, Adora1, Cfi, Icam1, Serpina3m, As3mt, Rnasek, Papss1,
Acadl, Gda, Adam10, Cth, Banf1, G0s2, Akr1d1, Dmgdh, Ubqln1, Mmp2, Hmga2, Pttg1ip, Hoga1, Rai14, Hadhb, Msmo1, Gjb1, Hspa5, Dio1, Serpina3n, Mat1a, Abcc6, Slpi, Popdc2, Isca2,
Klkb1, Agxt2, P4hb, Id3, Tm4sf4, Shmt2, Prkd3, SULT1C1, Cyp2c11, Sccpdh, LOC498277, Tram1, Asxl1, Adora3, Clu, Nlgn2, Pklr, Dlc1, Serpini2, Atosa, Rpl10a, Avpr1a, Xirp1, Bckdhb, Fth1,
Mbl1, Tusc3, Scn4a, Anapc2, Slc10a1, Ier2, Hrg, Myh9, C13h1orf115, Pnrc1, Vtn, Cyp8b1, Cpt1a, Pgk1, Enpp2, Sigmar1, Peli1, Hmgcs1, Slc25a10, Adh1c, Rps17, Dpys, Stradb, Hsd3b7, Nsdhl,
Otc, Dpyd, C8b, F5, Srsf5, Masp2, Nr1h4, Atp5mc1, Cycs, Gne, Fbxw5, Gamt, Gdi2, Adi1, Slc2a2, Atp5f1d, Azgp1, Tsc22d1, Adipor2, Acta2, Gbe1, Mrpl15, Pts, Zfp36l1, Rpsa,
Prph, Cyp3a23-3a1, Tacr1, Psmd11, Pah, Fam162a, Decr1, Agt, Hsd17b10, Rbm8a, Csad, Acox1, Fads1, Mxd4, Vps51
